ADORA2A knockdown 96h HEPG2
Homo sapiens, Enrichr library L1000 Kinase and GPCR Perturbations

Set type: genes differentially expressed after knockdown, knockout, mutation or overexpression of the named gene
Resource: https://clue.io/

Up-regulated or higher (300):
AANAT, ABCB11, ABCC8, ACOXL, ACSM1, ACTA2, ADAMTSL4, ADCY1, ADGB, ADRA1B, ADRB2, AFF3, ALG13, ALOX12P2, ALPI, ANGEL2, ANKFY1, ANKMY1, ANKRD36BP2, ANXA2P1, ARMH3, ASH1L, ASIC3, ATXN8OS, BACE2,
BANF1, BCL10, BCOR, BEGAIN, BIN3-IT1, BIRC7, BLZF1, C11ORF48, CA6, CACNA1G, CACNA1I, CADM4, CALCA, CATR1, CC2D2B, CCAR2, CCDC30, CCL17, CCR8, CDH20, CDON, CETN3, CFAP46, CFHR2, CHMP2B,
CHRNB4, CHST8, CMAS, CMKLR2, CNR1, CPAP, CRAT, CRHR2, CRISP2, CRYBG2, CSPG5, CTBS, CYP11A1, CYP3A43, DDX23, DDX28, DDX51, DDX52, DFFB, DHX34, DIAPH2, DMAC2L, DNAAF8, DOCK10, DOT1L,
DRICH1, DUT, E2F4, EFHC2, EIF4E2, ELAC1, ELP6, EMID1, EPM2A, ESR1, EXOC7, EXOG, EYA4, F11, FADS2, FAM149B1, FAM204A, FAM224A, FARP2, FASTKD2, FBXO41, FCF1, FGF8, FLJ22184, FMO5,
FOXD3, FOXL1, FUS, FUT7, G3BP1, GAL3ST4, GALR2, GAPDHS, GDNF, GFOD1, GJA3, GLYAT, GNB1, GPATCH2L, GPR68, GRIA1, H2AC15, H2BC10, H2BC15, H2BC4, H2BC5, H4C7, HCFC1, HDGFL3, HES2,
HEXA-AS1, HLA-C, HNRNPUL1, HPS5, IFT54, IFT56, IFT70A, IGH, IKZF1, INPP4B, INPP5A, INTS11, IPO8, KBTBD4, KCNA10, KCNQ3, KDM4B, KDM6B, KIF2A, KLF17P1, KLHL1, KLHL36, KMT2D, KNL1, KPLCE,
LAMA4, LARGE1, LARS2, LCAT, LFNG, LHCGR, LINC00328, LLGL2, LOC100127886, LOC100129648, LOC100131298, LOC100506571, LOC57399, LRRC3, MAGEB3, MAGEB4, MAP7D3, MAPK11, MAPKAPK2, MCF2, MEGF8, MKLN1, MORC2, MPIG6B, MRPL16,
MRPL41, MYH13, NACA2, NCBP1, NECAB2, NEU2, NEU3, NLK, NOP56, NOX3, NSMF, NUCLEOLIN, NUP205, ODAD2, OLFM1, OPRL1, PABPC1, PADI3, PARM1, PDCD5, PDE3A, PDPK1, PDPR, PDX1, PFKFB4,
PFKL, PHLPP1, PKNOX1, PML, POLR1F, POLR3G, POMT2, POSTN, POU3F3, PPEF2, PPIAL4A, PPIP5K2, PPP1R12B, PPP1R3A, PRDM1, PRPF4, PRR11, PSKH1, PTEN, PTK6, PTPN21, PTTG2, PWAR5, RAB26, RABEP1,
RARB, RARS2, RBBP6, RBM26, RDH8, RFX1, RNASEH1, RNF6, RO60, RPA4, RPL10A, RPS29, RPS3A, S1PR2, SCN2B, SEL1L, SEMA3D, SENP7, SIGLEC8, SIK2, SLC22A7, SLC22A8, SLC25A30, SLC25A6, SLC26A1,
SLC38A3, SLC6A5, SLC9A3, SLITRK5, SNAPC3, SNCG, SNHG20, SNORA21, SPATA1, SPATA6, SRGAP3, SRPX2, SSTR4, STAMBPL1, STK25, SUMO3, SYMPK, SYNE2, TFR2, THOC1, TMEM8B, TMUB2, TNNT1, TNNT3, TNXB,
TP53TG5, TRIM5, TUT1, UCHL5, UGGT1, USP24, WNT2B, WSCD1, XPO7, YIPF4, ZBTB1, ZBTB33, ZFP64, ZFYVE16, ZKSCAN1, ZNF136, ZNF146, ZNF155, ZNF205-AS1, ZNF480, ZNF674, ZNF768, ZNF839, ZP2, ZPR1P1

Down-regulated or lower (300):
UBA52, HYAL2, TCL6, SMG6, GALR3, MERTK, IGHV5-78, ZNF280A, IL17RC, ETV5, PKN2, GET3, KHK, ACKR5, ARL8B, RHAG, PRORP, VPS45, ACAA2, CEP76, CACNG5, CDC42EP4, RPL21, FEZF2, TRDMT1,
MKRN7P, OSGEP, RNASEH2A, GABRB2, ZDHHC17, RPA2, CEMIP2, BRMS1, AOC4P, FN3KRP, DNM1, ERCC8, TREX1, YJU2B, ASIC4, IL27RA, PFKFB2, HTR1D, HMGXB3, HCRTR1, POU6F1, CPNE6, ANXA13, HTR6, NCS1,
DST, HIP1R, PSMC2, RAI1, NOX5, NR2F6, DAPK2, BRAF, CYLC1, ATP6V0B, PDIA3, INPP1, OR7E36P, SBSPON, PTTG3P, RRP15, NCOA4, MEPE, ATP6V0D1, TIMM8A, RNF19A, ILK, C3orf36, LRRC8E, HOXA3,
OLFML2B, XYLB, MS4A2, JPH2, TNFAIP2, AMPD3, SNTB1, H2BC3, CAPN1, BAZ1A, RASL11B, SYBU, CLDN18, UBE3C, EMILIN1, NDUFA9, ZNF107, HFE, POLA1, OTUD4, CHD9, FOSL1, GNB1L, COLGALT1, TNR,
ACAN, ALG5, CNNM2, RBM12B-AS1, COX7B, EML4, SLC16A8, SLC35F6, FAM114A1, MED8, C8ORF60, HNF4G, TRPV5, CXCL2, IHH, GDF5, REEP2, CLCN1, ZNF512B, SIRPB1, ACKR2, ATP5PB, UBQLN3, MEA1, HSD17B14,
F2RL2, AQP2, KLHL21, NDEL1, USF2, ACADL, CASKIN2, NOL6, SRP72, CRMP1, SAMD14, GCFC2, SLC25A40, MYCBP2, TRAPPC9, LDHAL6B, KIFC3, OR7C1, KSR1, PHOX2B, C2CD5, GABARAPL3, CLUHP3, TOLLIP, OR7C2,
ATOSB, OR7E47P, HLA-DRB6, ALAD, TIMM10B, UBE3B, LOC157627, EED, CHRNE, S100A4, OR1G1, KCNK10, HERC3, CYTH1, HSPA8, BAAT, SERINC3, ITPR3, OR7E24, EEIG1, LMNA, SOSTDC1, KLF5, FMO6P, PIK3C2G,
KRT38, NHLRC2, PGLYRP1, SUCLA2, LARP4B, PRNP, NLRP1, MRPL40, ABCC2, SRF, ABCC10, SMAD5, ATP10D, SPMAP2, DPEP3, FRS3, ATP2A2, VAT1, ASPA, TFRC, SEMA4A, ERP44, PGAP4, CTDSP1, RHBDF2,
KCNC2, AQP6, MGAT3, TUBA8, RPL10, OR5I1, FGF6, WWP2, ZNF324B, BMPR1A, SCIN, PTOV1, OR1A1, RBBP8, MAPK13, LOC100128640, HTR7P1, TCN2, MVP, ME1, PSMB6, HDAC11, EPX, FOSL2, STYXL1,
ACTG1, OTUD7B, VSNL1, LYZL6, ODZ3, EPCAM, VPS52, ABCD2, UBL4A, PTPRS, TRAM2, STT3A, PYGO1, CDCP1, GATA2, DNTTIP2, PLEKHM2, MTNR1B, NMRK2, ZDHHC24, INSR, CPLX2, RNF187, TRAPPC4, DXO,
PSMD11, ACADS, ONECUT2, GPATCH1, RING1, GALNT6, SEC22A, CCDC9, CHPF, SDC1, RAB36, PERP, MED14, DCAF10, FGD6, PTGIR, GABARAPL2, OCEL1, HDAC3, HNF4A, SYK, PSMD7, HSD17B11, RPRD2, RPN2,
MPPED1, GSTA3, HSPA12A, RHBDL1, BCL9, ADAM20, CHST3, PPP2R3A, SSTR5, SNAP91, CA5A, RAD51D, PDGFRL, CRELD1, PVR, SEMA4F, ZNF614, CENPT, CDK4, GPR35, APEX1, UTP6, RPS6, RPL13P5, PLEK2
